# ZBP1

Organism: Homo sapiens
Source: Harmonizome dataset CM4AI KOLF21J CRISPRi Gene Perturbation Atlas
Set type: gene perturbation
Association: gene-gene perturbation associations by differential expression of gene A following perturbation of gene B
Measurement: gene expression by RNA-seq

Z-DNA binding protein 1. This gene encodes a Z-DNA binding protein. The encoded protein plays a role in the innate immune response by binding to foreign DNA and inducing type-I interferon production. Alternatively spliced transcript variants encoding multiple isoforms have been observed for this gene. [provided by RefSeq, Dec 2011] (NCBI Entrez Gene Database, 81030)

Increased expression (261):
INHBC, NDST4, FOXA2, BTLA, UNC13C, TMEM191B, CCL5, ZNF560, LRRC56, PAX5, LYVE1, HSD3B2, ADRB2, ZEB2, PRELP, TNFRSF13B, VTN, GPR52, SLC26A4, SLC26A1, LIPH, BTN1A1, CD1D, PLIN1, PRICKLE4,
TNFRSF6B, TYRP1, LILRB3, LILRB5, NMUR1, GAD2, ZNF804B, EPHB3, LHX6, EMCN, ERAP2, ST8SIA4, TWIST1, TPH1, CD22, RNF39, HMX1, KLLN, PBOV1, C11orf87, TRPV3, GUCY2D, TDRD1, KHDC3L, F2,
SOWAHB, S100A2, ASGR2, BHLHE22, PITX2, LINC02762, LTB4R2, ADGRG3, PKD2L1, WDR64, OR1C1, ASB9, GCSAM, UGT2B4, OSTN, EPCIP, ROPN1, GBP4, OTOS, GNGT2, C17orf113, LINC02798, SPAAR, H4C12, TMEM238L,
MEIOSIN, ERFE, KASH5, CFAP65, VSIR, SEPTIN14, GPR87, LRRC72, PLEK2, CCDC17, CFAP99, DMP1, TMEM229A, LIPK, IZUMO1, TBX20, SLC22A16, GJA9, XPNPEP2, SIX6, TEX101, CCR6, ESM1, PGA3, CAPN8,
CDKN2A, SLC12A3, MYOT, KLRF1, SLC9A3, PDE1B, GZMM, PTP4A1, LIX1, CD5, TMEM52B, C1orf105, IL17REL, CCDC152, CCL27, TMEM132E, GAGE10, VIL1, GAB3, TF, RGS11, EBF2, VAX2, ERMN, EFCC1,
CYP2D6, GBA3, AKR7A3, TMEM31, NT5C1B, TTBK1, SIGLEC15, OXGR1, SLC4A1, HHATL, CDH10, CLEC4D, TEX12, EPGN, TRIM50, ODF1, TTC9B, P2RY13, VWA3A, MUC19, SAMD5, CLRN1, MAP3K19, OCM, CAMK2A,
KCNV1, WFDC6, WFDC8, CALHM1, EPHA10, RASGRP3, AGR2, LAMP3, TMEM86A, ZNF831, TEX29, CYP2C19, TTC22, LRRN4, C10orf105, FUT5, NAT16, RIIAD1, OR10G4, CHST5, SGK2, C5orf46, NLRP5, OR14A2, GGN,
LY6G6C, MYOZ2, AGBL4, POTEJ, FITM1, SLITRK1, ACKR1, PCDHAC2, C20orf96, SPRN, RORC, SMYD1, PLA2G2C, RASA4, CMTM5, ADAP1, NUTM2D, SLC7A4, SLITRK6, ADAM12, CNR2, DCAF8L2, EPO, TSGA10IP, BLTP3B,
TEX11, PDCL2, SPRY1, NOS1, KBTBD8, KIT, DDX42, ZNF326, PRDX3, RAG2, FANCB, VWA5A, NONO, FPGT, TCAIM, MAPRE3, GABRE, GPR160, OR14A16, IER5L, CELF4, TIAM1, RAB40A, HRH4, TUT7,
PINK1, FBXL17, PDLIM2, FN3K, CLPB, AVEN, VWF, INPP1, CAP1, ZNF585B, SVOP, ZC3H15, DGKI, AKNA, ZBTB47, TMEM60, PLA2G3, CALB1, DCC, SDCBP, ZFC3H1, DEPDC7, ECE2, CKB, E2F3,
CASP6, GXYLT2, SNRPF, EEF1E1, CCDC43, KDM5A, PCMTD2, CNTN4, IFT27, CCDC57, TRAM1

Decreased expression (114):
- SHC2 (SHC adaptor protein 2)
- PSTPIP1 (proline-serine-threonine phosphatase interacting protein 1)
- IL17C (interleukin 17C)
- PNMA6F (PNMA family member 6F)
- GPRC5A (G protein-coupled receptor class C group 5 member A)
- CNTFR (ciliary neurotrophic factor receptor)
- SPDYE16 (speedy/RINGO cell cycle regulator family member E16)
- GPR37L1 (G protein-coupled receptor 37 like 1)
- TMPRSS4 (transmembrane serine protease 4)
- ZNF534 (zinc finger protein 534)
- RDH16 (retinol dehydrogenase 16)
- SPARCL1 (SPARC like 1)
- LARS2 (leucyl-tRNA synthetase 2, mitochondrial)
- FAM90A1 (family with sequence similarity 90 member A1)
- ZBTB42 (zinc finger and BTB domain containing 42)
- HMGA1 (high mobility group AT-hook 1)
- C11orf86 (chromosome 11 open reading frame 86)
- SCG2 (secretogranin II)
- GCKR (glucokinase regulator)
- BBS5 (Bardet-Biedl syndrome 5)
- RGPD4 (RANBP2 like and GRIP domain containing 4)
- TMEM191C (transmembrane protein 191C)
- SCN4B (sodium voltage-gated channel beta subunit 4)
- PSORS1C2 (psoriasis susceptibility 1 candidate 2)
- PHETA1 (PH domain containing endocytic trafficking adaptor 1)
- GPHA2 (glycoprotein hormone subunit alpha 2)
- KLHL6 (kelch like family member 6)
- SLC28A1 (solute carrier family 28 member 1)
- TEKTIP1 (tektin bundle interacting protein 1)
- ZNF723 (zinc finger protein 723)
- CALR3 (calreticulin 3)
- SEC14L5 (SEC14 like lipid binding 5)
- ZNF365 (zinc finger protein 365)
- KLHL10 (kelch like family member 10)
- C2orf72 (chromosome 2 open reading frame 72)
- ART1 (ADP-ribosyltransferase 1)
- WDR76 (WD repeat domain 76)
- NOTCH2NLB (notch 2 N-terminal like B)
- GGTA1 (glycoprotein alpha-galactosyltransferase 1 (inactive))
- SDR42E1 (short chain dehydrogenase/reductase family 42E, member 1)
- ACE (angiotensin I converting enzyme)
- DES (desmin)
- TMEM204 (transmembrane protein 204)
- ZNF776 (zinc finger protein 776)
- TUNAR (transmembrane neural differentiation associated intracellular calcium regulator)
- PDE6G (phosphodiesterase 6G)
- C10orf143 (chromosome 10 open reading frame 143)
- NAV1 (neuron navigator 1)
- ZNF346 (zinc finger protein 346)
- POM121L2 (POM121 transmembrane nucleoporin like 2)
- CSF1 (colony stimulating factor 1)
- EML2 (EMAP like 2)
- KCNK13 (potassium two pore domain channel subfamily K member 13)
- BNIP2 (BCL2 interacting protein 2)
- CEBPZOS (CEBPZ opposite strand)
- SBNO2 (strawberry notch homolog 2)
- UACA (uveal autoantigen with coiled-coil domains and ankyrin repeats)
- H4C4 (H4 clustered histone 4)
- SP140 (SP140 nuclear body protein)
- PPM1M (protein phosphatase, Mg2+/Mn2+ dependent 1M)
- DHCR7 (7-dehydrocholesterol reductase)
- VENTX (VENT homeobox)
- MGAT4B (alpha-1,3-mannosyl-glycoprotein 4-beta-N-acetylglucosaminyltransferase B)
- C3 (complement C3)
- FAH (fumarylacetoacetate hydrolase)
- CES2 (carboxylesterase 2)
- CBLB (Cbl proto-oncogene B)
- LAMC2 (laminin subunit gamma 2)
- PCBP1 (poly(rC) binding protein 1)
- ATP5F1D (ATP synthase F1 subunit delta)
- CGREF1 (cell growth regulator with EF-hand domain 1)
- C19orf81 (chromosome 19 open reading frame 81)
- GIGYF1 (GRB10 interacting GYF protein 1)
- RNF141 (ring finger protein 141)
- ERBB2 (erb-b2 receptor tyrosine kinase 2)
- IL17D (interleukin 17D)
- PNRC2 (proline rich nuclear receptor coactivator 2)
- BRD3 (bromodomain containing 3)
- SYNM (synemin)
- CCR5AS (CCR5 antisense RNA)
- ITGB3BP (integrin subunit beta 3 binding protein)
- RPN1 (ribophorin I)
- IMPDH1 (inosine monophosphate dehydrogenase 1)
- MBTPS2 (membrane bound transcription factor peptidase, site 2)
- KLF3 (KLF transcription factor 3)
- NIPA2 (NIPA magnesium transporter 2)
- RTN4RL2 (reticulon 4 receptor like 2)
- PIAS3 (protein inhibitor of activated STAT 3)
- TMEM259 (transmembrane protein 259)
- PPP1R7 (protein phosphatase 1 regulatory subunit 7)
- YARS2 (tyrosyl-tRNA synthetase 2)
- VDAC1 (voltage dependent anion channel 1)
- STAT1 (signal transducer and activator of transcription 1)
- RPL19 (ribosomal protein L19)
- H2BC4 (H2B clustered histone 4)
- TCEAL1 (transcription elongation factor A like 1)
- TALDO1 (transaldolase 1)
- ZSCAN32 (zinc finger and SCAN domain containing 32)
- PANX2 (pannexin 2)
- TGM2 (transglutaminase 2)
- ADAT3 (adenosine deaminase tRNA specific 3)
- TPGS2 (tubulin polyglutamylase complex subunit 2)
- ARHGEF19 (Rho guanine nucleotide exchange factor 19)
- NKIRAS1 (NFKB inhibitor interacting Ras like 1)
- SPINT2 (serine peptidase inhibitor, Kunitz type 2)
- HERC5 (HECT and RLD domain containing E3 ubiquitin protein ligase 5)
- SMIM1 (small integral membrane protein 1 (Vel blood group))
- UQCRFS1 (ubiquinol-cytochrome c reductase, Rieske iron-sulfur polypeptide 1)
- GTPBP6 (GTP binding protein 6)
- BEX2 (brain expressed X-linked 2)
- PHTF1 (putative homeodomain transcription factor 1)
- REEP2 (receptor accessory protein 2)
- KCNQ4 (potassium voltage-gated channel subfamily Q member 4)
- SLC25A20 (solute carrier family 25 member 20)
